Lomustine-8.75 mg/kg in Corn Oil-Rat-Liver-5d
Rattus norvegicus, Enrichr library DrugMatrix

Set type: genes differentially expressed in rat or human cells and tissues after a compound
Resource: https://ntp.niehs.nih.gov/drugmatrix/

Up-regulated or higher (329):
Cyp3a23-3a1, Sub1, Rpl32, Rpl39, Nupr1, Rpl23, Psmb9, Lurap1l, Enpp2, Nit2, Eif2s2, Gys2, Pdia5, Galnt2, Dnajb9, Gadd45gip1, Grhpr, Wbp2, Trim28, Mat1a, Ptgr1, Sdcbp, Pacc1, Tmbim6, Stradb,
Cdh1, Dctpp1, Serping1, Guk1, Apcs, Vrk3, Bsg, Rps17, Cldn3, Nrbp2, Chmp5, Cxcl1, Rab11a, Rps3a, Vdac3, Ugp2, Slc3a2, Serpina11, Mal2, Spp2, Iah1, Cox14, Osgin1, Sdhb, Slc4a4,
Decr1, Rnaset2, Mgmt, Wdr83os, Comtd1, Nfe2l2, Col18a1, Hmgn1, Igfbp2, Serpina3n, Gars1, Ndufb11, S100a4, Ndufb8, Selenow, Cox19, Nipsnap3a, Trappc13, Lcat, Selenof, Eef1b2, C4bpb, Atp6v1c1, Jade1, Tyrobp,
Cfi, Rpl18, Emc3, Mrps14, Rpl10, Klkb1, Snx3, Cd63, Cp, Hsbp1, P4hb, Slc25a3, Stat3, Rpl12, RGD1561181, Clu, Cfl1, C1qbp, Tagln2, Pigr, Pnpla2, Nit1, Apoa1, Degs1, Stmp1,
Fth1, Npm1, Sorbs2, Plin3, Hsd17b2, Rcl1, Bloc1s2, Ca8, Taldo1, Immt, Psma6, Plg, Bcap31, Fkbp11, HSD3B, Timm13, Selenop, Asns, Serp1, Smpd1, Polr2i, Cdh17, Sod1, Plau, Dmgdh,
Stap2, Rrbp1, Tmem256, Pccb, Ubl4a, Vmp1, Adtrp, Atp5f1d, Dpp4, Mrpl53, Rps20, Orm1, Upb1, Cops9, Tmem176a, Rhoc, Pxmp2, Araf, Azgp1, Ninj1, Kdelr1, Cyp3a18, Gc, Copb2, Nedd4,
Rpsa, Myadm, Cth, Shfl, Nudt16l1, Slc2a2, Wfdc2, Btf3, Apoa2, Tollip, Akr1d1, Tmem223, Herpud1, Ostf1, Gstm1, Gsta3, Vdac2, Proc, Ccng1, Rpl10a, Nudt21, Cisd1, Acox2, Rpl29, Reep6, Stmn1,
Ube2b, Sec22b, Cavin3, Plpp2, Timm23, Ppp1ca, C4bpa, Higd2a, Nme3, Sert1, Pgrmc1, Rack1, Cd302, Tmem50a, Septin2, Mrfap1, Smim14, Gtf2h5, Itih4, Tnfrsf12a, Cr1l, Anp32a, Epcam, Pbld1, Anapc5,
Manf, Eif4ebp1, Atp5mc2, Rbis, Psmd6, Coa5, Serpina7, C1s, Ndufs7, Lamtor4, Cyp2e1, Nme2, Mrps18b, Mif, Ywhah, Oxa1l, Mrps16, Cycs, Naxd, F5, Pold4, Psme1, Slc22a1, Ephx1, Churc1,
Rarres2, Tmed10, Rps11, Urah, Aox1, Cideb, Cox7b, Plbd2, Papolb, Sdf2l1, Rnls, Tm4sf4, Lcn2, Mrpl41, Slc34a2, Echs1, Cstb, Rtl8a, Hprt1, Cpne3, Rps15, Tmem205, Asgr1, Cmbl, Xylb,
Rps19, Mbl1, Tgoln2, Ppp2r1b, Hcfc1r1, Rad23b, Mfge8, Fabp7, Rraga, Lamtor2, Trir, Sec11a, Pck1, Fgb, Rexo2, Fbxo9, Cela1, Eif2s1, Ccs, Etf1, Ang, Serpind1, Tars1, Micos10, Bzw1,
Masp2, Tram1, Psmb10, Cnpy3, C2, Gpnmb, Bri3, Mrpl17, Lsr, Fkbp1a, Slc22a18, Ets2, Pnrc2, Fbp1, Hao2, Myh9, Pole4, Uqcrh, Itih3, Cmpk1, Akr7a3, Ndufb7, Hacl1, Gsta2, Prelid1,
Pla1a, Rps10, Mpc1, Itm2c, Tpt1, Dhrs1, Tceal9, Gdi2, Mmp15, Eci3, Palmd, Rnf128, Cyb5a, Atp5pb, Calm2, Pfdn5, Vps29, Tmt1a, Hsd3b7, Acsm2, Ei24, Prdx1, Tmem147, Farsb, Dram2,
Fcf1, Adamtsl4, Fmo5

Down-regulated or lower (271):
Shmt2 Katnbl1 Pon1 Dgat2 Mtarc1 Ebp Tcp1 Fdft1 Eef2 Baat Asic3 Nt5e Avpr1a Hsd17b10 Cops4 Psma5 UGT1A6 Hal Alb Ppa1 Mrpl15 Nr1h4 Otc Mfsd2a Lamp1
Gckr G0s2 Slc39a8 Isca2 Inhbe Pah Slpi Tsc22d1 Ndufv2 Enpp3 Atf3 Ppp4r3a Acadm Abcb6 Mxd4 Srd5a1 Tsku Ppp1r3c Ier2 Id2 Banf1 Srsf11 Bola1 Apoe Alas2
Nr1h3 Pex5 Gnmt Faap24 Rnpep C3 Hspe1 Mtarc2 Etfb LOC302085 Snrnp25 Ghdc Mrps7 Hmga2 Gjb1 Msmo1 Urod Map2k5 Haao Hacd2 Rrp7a Acss2 Tfrc Tmcc2 Akr1c14
Canx Aldh3a2 Ldhal1 Kcna2 Psmb4 Phb2 Glul Tat Sult2a1 Rbp1 Nedd8 Fasn Acox1 Sds Cdo1 Kynu Ldha Tent2 Acadvl Aadat Slc10a1 Vtn Dhtkd1 Dnajc15 Rbm8a
Prodh2 Glod5 Lhpp Zfp36 Mdh2 Mvd Macrod1 Ddc Mrps5 Creg1 Eif5 Cyp2a2 Slco2b1 Acsl1 Nudt4 Cpn1 Znrf1 Prg2 Tmem97 LOC100125365 Igfbp3 Icam1 Tnf Ankrd13c Mlycd
F10 Acads Retsat Pgk1 Fetub Slc38a2 Fads1 Sqor Wbp1l Cdc42 Psmc1 Gk Hpn Cyp2c22 Tmem150a Hp Cyp2c11 Tm9sf2 Gucy1b2 Maob Cyp4f6 Acsl4 Popdc2 Sc5d Ftcd
Capn15 Insig2 Scn4a Egfr Ahcy Nudt7 Dpyd Comt RGD1564906 Akap4 Cyp2c6 Clpx Pmvk Dapk1 Khk Acsl3 C17h6orf62-ps1 Rpl35a Fabp1 Pdia4 S100a9 Pyroxd2 Bpnt1 Ctsh Pmpca
Gck Fbxw5 Psmd2 Slc25a25 Gamt Csrp1 Pgrmc2 Notch2 Nsdhl Dcxr Hrg Zfp36l1 Prph Cxcl12 Acp2 Nrep Ccl6 RGD1565157 Ethe1 Mgat3 Serpina3m Bkgd Ca3 Napa Nptxr
Lipc Gbe1 Tmem14c Secisbp2l Tst Dnase1l3 Samm50 Rps6 Pdia3 Enpep Slc22a7 Pemt Adra2b Sigmar1 Vps51 Cyp2f4 Acaa1b Stac3 Hsd17b6 Ibsp Ephx2 Hnrnpm Pecr Adh1c Abcc6
Xpo7 Pklr Dpys Serpina3c Acaa2 Uox Arap1 Apoa5 Nlgn2 G6pc1 Dnpep Fads2 Scp2 Oas1k Serpini2 Acly Me1 Psmc2 Csad Cyp7a1 Alad Acadl Tacr1 Suclg1 Cd14
Tmed7 Eif4g2 Bckdhb Rnase4 Pitpnb Tln2 Adora3 Ehhadh Ppif Ak2 Dusp2 Rpp14 Pts Hspa5 Dohh Pnrc1 Crem Adipor2 Sult1a1 Apoc1 Cyp1a2
